Organism: Homo sapiens
Source: CM4AI KOLF21J CRISPRi Gene Perturbation Atlas, Harmonizome

Up-regulated genes (228):
A2ML1, ACTL10, AICDA, ANKRD62, ANXA13, APOBEC3H, APOF, AQP7B, ARHGAP36, ARL14EPL, ARMC1, ASDURF, AVPR1B, BHLHA15, BMP5, BPIFC, C13orf42, C13orf46, C9, CCM2L, CCR4, CCZ1, CD320, CDHR5, CDSN,
CEBPB, CEBPE, CENPU, CEP70, CFAP97D1, CHIT1, CHRNA4, CIITA, CLCNKA, CLDN16, CLEC19A, CLEC6A, CNKSR1, CNR2, COL5A2, CPSF4L, CROCC2, CSTL1, CWF19L1, CXorf65, CYBB, CYP2E1, CYTH4, DAND5, DLL4,
DMRTC1, DNAAF1, DNAH12, DPH3, DPY30, DRC5, DRD5, DUOXA1, EGFL8, ELAVL4, ENDOU, EPO, ESPNL, FAM174A, FAM187B, FAM228A, FBXO36, FGD2, FGFBP1, FOLR1, FRG2C, GADD45GIP1, GAL3ST2, GALR2, GBA3,
GBP4, GDF9, GORAB, GP1BB, GPR26, GPR62, GRAP2, GRAPL, GRHL1, GRXCR2, GSTT4, H3-5, HHATL, HSPA6, IGF1R, IL19, IL5, INPP4B, IYD, KCNF1, KCNK9, KIAA0825, KLHL6, KNG1, KRT3,
LAMB4, LBX2, LGALS12, LGALS9C, LIMK2, LMNB2, LOC122455340, LRRC38, LRRC46, LRRC61, LRRC74B, LY86, MAG, MAGEA12, MED30, MLN, MROH2A, MRPL24, MRPS28, MRPS33, MS4A18, MS4A4E, MUC22, MYH13, MYLK2,
MYOM3, NAA11, NDUFA6, NEK1, NEK6, NLRP10, NMUR2, NPPA, NQO1, NR0B1, OCM, OCSTAMP, OOSP4A, OR2T8, OR6C76, PALMD, PAX3, PAX9, PCDH8, PCDHGA3, PCDHGB1, PCMT1, PGC, PGM5, PIF1,
PLA2G2D, PLA2G4D, PLRG1, PNMA5, POSTN, POU1F1, PPWD1, PRR15L, PRR32, PRSS57, PSMC2, PTGFR, PTP4A1, PTPRJ, RANBP17, REELD1, RGS21, RGSL1, RNASE11, RP1, RPL39L, RSPH10B2, RSPH4A, S100A9, S100B,
SBSN, SCN2B, SH2D1B, SHFL, SLC25A19, SLC25A2, SLC2A2, SLC46A3, SLC68A1, SLC7A4, SMIM28, SNRPA1, SPNS3, SRP68, SULT2A1, TAS2R10, TAS2R13, TAS2R46, TBC1D21, TBC1D3L, TBPL2, TCAF2, TEX28, TEX54, THAP3,
TIGIT, TLR4, TLR7, TMEM82, TMEM98, TMIGD2, TMPRSS11F, TNFRSF10C, TNFRSF19, TRPM5, TRPV5, TSPAN15, TSPAN32, TSPAN8, TSR3, TYR, UBR7, VWA3B, WNT7A, WSCD2, WT1, WWTR1, XKR8, YWHAB, ZAN,
ZMYND10, ZNF765, ZSCAN4

Silenced gene: PANK3
